# carbinoxamine-2725

Organism: Homo sapiens
Source: Harmonizome dataset CMAP Signatures of Differentially Expressed Genes for Small Molecules
Set type: small molecule perturbation
Association: gene-small molecule associations by differential expression of gene following small molecule perturbation
Measurement: gene expression by microarray

Increased expression (97):
ACTN2 KIT KLHL3 PRMT8 HLA-F FUT7 PLPP3 AFF4 ZBTB38 OPCML SCGB1A1 SHANK2 RBM12B BAIAP2 FLOT1 FGFR1 BAZ2B HRH3 AEN PLA2G4C TEX15 ARID4B ITGB1 PLK4 TEF
SLC30A3 MS4A1 NAP1L2 APBB2 LLGL1 ACKR5 MMP25 PLXNC1 NR4A3 CLTA DMRT1 ZNF710 RBFOX1 ADGRB1 CHST8 SPOCK2 CDH6 SCAMP5 NXN CD36 HOXC11 GRM7 GLI3 FBXL7 TRIM3
LOC730101 GPX5 LY6G6D ZNF132 NEURL1 SYNDIG1 KRT1 SYNM CTRB2 FBXO4 GCKR PVR TBKBP1 VPS13B H4C5 TUBA8 PTGER4 CNNM4 MFSD6 FGD2 IL3RA GALC APOE CEP41 ME3
KIF13A ZNF75D HPD RDH11 HLCS DLC1 EPHA1 PLCD1 MAU2 RASGRP2 ARHGEF16 SLC7A8 FMO5 SPTLC2 LOC390998 DRD2 TTTY15 HOXA4 TLE1 QSER1 FCMR TGFB2

Decreased expression (98):
- MICAL3 (microtubule associated monooxygenase, calponin and LIM domain containing 3)
- TIMM50 (translocase of inner mitochondrial membrane 50)
- SCN10A (sodium voltage-gated channel alpha subunit 10)
- TMC5 (transmembrane channel like 5)
- CHRNA9 (cholinergic receptor nicotinic alpha 9 subunit)
- MYL5 (myosin light chain 5)
- COLQ (collagen like tail subunit of asymmetric acetylcholinesterase)
- TCTN2 (tectonic family member 2)
- FAM120C (family with sequence similarity 120 member C)
- SMA4
- CTSV (cathepsin V)
- ZNF345 (zinc finger protein 345)
- RAB3D (RAB3D, member RAS oncogene family)
- PAK1 (p21 (RAC1) activated kinase 1)
- DNMT3B (DNA methyltransferase 3 beta)
- HYAL3 (hyaluronidase 3)
- PLCB3 (phospholipase C beta 3)
- PYGB (glycogen phosphorylase B)
- ALG12 (ALG12 alpha-1,6-mannosyltransferase)
- BTBD8 (BTB domain containing 8)
- CCRL2 (C-C motif chemokine receptor like 2)
- FGF23 (fibroblast growth factor 23)
- UPP1 (uridine phosphorylase 1)
- COPS7B (COP9 signalosome subunit 7B)
- TEAD3 (TEA domain transcription factor 3)
- PITPNM1 (phosphatidylinositol transfer protein membrane associated 1)
- SLC38A12 (solute carrier family 38 member 12)
- USP6NL (USP6 N-terminal like)
- RNPEPL1 (arginyl aminopeptidase like 1)
- GRINA (glutamate ionotropic receptor NMDA type subunit associated protein 1)
- CCDC57 (coiled-coil domain containing 57)
- CRIP1 (cysteine rich protein 1)
- PDZD7 (PDZ domain containing 7)
- CEP295 (centrosomal protein 295)
- LIN7B (lin-7 cell polarity scaffold B)
- EPHB6 (EPH receptor B6)
- OLAH (oleoyl-ACP hydrolase)
- RCAN3 (regulator of calcineurin 3)
- TIGD6 (tigger transposable element derived 6)
- NME8 (NME/NM23 family member 8)
- SIRT6 (sirtuin 6)
- MVP (major vault protein)
- C5AR1 (complement C5a receptor 1)
- PNMA1 (PNMA family member 1)
- PRF1 (perforin 1)
- PAQR4 (progestin and adipoQ receptor family member 4)
- OXCT2 (3-oxoacid CoA-transferase 2)
- FOSB (FosB proto-oncogene, AP-1 transcription factor subunit)
- PMFBP1 (polyamine modulated factor 1 binding protein 1)
- GPR75 (G protein-coupled receptor 75)
- MEP1B (meprin A subunit beta)
- ARMCX4 (armadillo repeat containing X-linked 4)
- DUSP8 (dual specificity phosphatase 8)
- UNC119 (unc-119 lipid binding chaperone)
- TUBB2A (tubulin beta 2A class IIa)
- H2AC8 (H2A clustered histone 8)
- IGSF6 (immunoglobulin superfamily member 6)
- CORT (cortistatin)
- VASH1 (vasohibin 1)
- KCNMB1 (potassium calcium-activated channel subfamily M regulatory beta subunit 1)
- C14orf93 (chromosome 14 open reading frame 93)
- INO80D (INO80 complex subunit D)
- MTSS2 (MTSS I-BAR domain containing 2)
- RETN (resistin)
- LOC729164
- XYLT2 (xylosyltransferase 2)
- PDE6C (phosphodiesterase 6C)
- NNAT (neuronatin)
- KPNA5 (karyopherin subunit alpha 5)
- POLL (DNA polymerase lambda)
- GPC3 (glypican 3)
- ENTPD5 (ectonucleoside triphosphate diphosphohydrolase 5)
- GRIP2 (glutamate receptor interacting protein 2)
- SPATA1 (spermatogenesis associated 1)
- SPTLC3 (serine palmitoyltransferase long chain base subunit 3)
- HERC6 (HECT and RLD domain containing E3 ubiquitin protein ligase family member 6)
- DSPP (dentin sialophosphoprotein)
- NAG18
- DTX2 (deltex E3 ubiquitin ligase 2)
- L2HGDH (L-2-hydroxyglutarate dehydrogenase)
- MFSD11 (major facilitator superfamily domain containing 11)
- RPL13P5 (ribosomal protein L13 pseudogene 5)
- LINC00597 (long independently transcribed non-coding RNA 597)
- SKIC2 (SKI2 subunit of superkiller complex)
- SLC25A23 (solute carrier family 25 member 23)
- SLC12A5 (solute carrier family 12 member 5)
- CES3 (carboxylesterase 3)
- PRR14L (proline rich 14 like)
- FLT4 (fms related receptor tyrosine kinase 4)
- SV2A (synaptic vesicle glycoprotein 2A)
- DRC9 (dynein regulatory complex subunit 9)
- BBOF1 (basal body orientation factor 1)
- NECAB3 (N-terminal EF-hand calcium binding protein 3)
- RAB13 (RAB13, member RAS oncogene family)
- APOBEC3B (apolipoprotein B mRNA editing enzyme catalytic subunit 3B)
- GSTT1 (glutathione S-transferase theta 1)
- MYOZ3 (myozenin 3)
- BTF3P12 (basic transcription factor 3 pseudogene 12)
